Anti-Cd3E-Induced Changes Wnk1-Deficient Thymocytes GSE136210 1
Mus musculus, Enrichr library RNAseq Automatic GEO Signatures Mouse

Study: GSE136210
Set type: genes differentially expressed between conditions of a GEO RNA-seq study

Up-regulated or higher (250):
2310034G01Rik, A830005F24Rik, AA986860, Abca1, Abca5, Abhd4, Acot2, Acvr2a, Adam9, Adarb1, Ahi1, Ajm1, Als2cl, Ap4m1, App, Arhgef40, Arl10, Arrdc4, Atp13a2, Atp6v0a1, B330016D10Rik, B630019K06Rik, Bag4, Bbc3, Bbs2,
C2cd2, C3, C9orf72, Ca11, Calr3, Camsap3, Caprin2, Carmil3, Casp4, Ccl5, Cd83, Cebpd, Cep126, Chrnb2, Cldnd1, Clec7a, Cmtm4, Cpox, Cradd, Csad, Ctbp2, Ctf1, Ctxn1, Cutc, D430019H16Rik,
Daglb, Desi2, Dhx34, Dnaja4, Dnajc12, Dock4, Dscam, Dus3l, Dusp18, Efnb2, Ell2, Elovl4, Epb41l5, Epm2a, Ero1b, Etfdh, Fam169a, Fbll1, Fbxl18, Fbxl19, Fbxo30, Fgd6, Fgfbp3, Fhip1b, Fhl1,
Frat2, Fscn1, Fut7, Galc, Gm16425, Gm20257, Gm29216, Gm4841, Gm6637, Gm8797, Gm9958, Gpr45, Grk5, Gsta4, H1f2, H2-Q6, H2-Q7, H2ac19, H2bc4, H3c14, Hacd2, Hemgn, Hexim1, Hip1, Hspa2,
Icam5, Ier5l, Ighd, Itga3, Kbtbd7, Kcnc3, Kdm4d, Kdsr, Kif13a, Kif5c, Klf4, Klhl35, Kremen2, Ksr1, Lad1, Laptm4a, Larp1b, Lgr4, Ly6g5b, Lzts3, Macrod2, Mageh1, Mamld1, Maneal, Map1a,
Map3k19, Map3k9, Marchf3, Marchf9, Matcap1, Mblac2, Mboat2, Med7, Mfsd2b, Mitf, Mmachc, Pfn2, Mras, Mtmr10, Mxra8, Mzf1, Nanos1, Nectin4, Ninl, Nlrp10, Npnt, Nuak1, Nudcd3, Pacc1, Pard6b,
Pcdh7, Pcx, Pde4dip, Phf13, Plod1, Pls1, Pnpla6, Poc1b, Podnl1, Podxl, Poglut1, Poln, Pomt2, Ppp1r10, Ppp2r3a, Ppp3ca, Praf2, Prr36, Pxk, Pyurf, Rab30, Rab39b, Rap2a, Rasal2, Rell2,
Rgs9bp, Rhbdl3, Rhebl1, Rhobtb1, Rnf122, Rnf19b, Rragb, Rtn4, Sarm1, Scamp1, Sdc4, Sec23a, Serinc3, Serpina3f, Serpina3g, Sgsm2, Sgtb, Sh3bgrl2, Sh3bp4, Sh3yl1, Shroom4, Sidt1, Sirt3, Slc12a2, Slc16a2,
Slc19a2, Slc25a53, Slc27a4, Slc2a3, Slc2a6, Slc38a7, Slc6a6, Slc9a6, Smad6, Snx16, Sox12, Sox4, Stk36, Stk38l, Syt11, Tada1, Tanc2, Tasl, Tbc1d12, Tcea2, Tcp11l1, Terf2ip, Tfe3, Tfeb, Tgfb2,
Thbs3, Tmem165, Tnfsf4, Trim3, Tshz1, Tshz3, Tsku, Uchl1, Unc5b, Vat1, Vegfc, Vsig10l, Wdr59, Wnk3, Wnt10b, Zbtb47, Zcchc18, Zfp2, Zfp28, Zfp503, Zfp582, Zfp661, Zfp862-ps, Zfp940, Zxdc

Down-regulated or lower (250):
3000002C10Rik, Abat, Abcg3, Acacb, Acat1, Acp3, Actn1, Acyp1, Adrb2, Afap1, AI846148, AI854703, Ak3, Akr1e1, Akt1, Alas1, Aldh1l1, Aldoc, Alpk1, Amz2, Ap1g2, Ap3b1, Apeh, Aprt, Aptx,
Arhgap1, Arhgdib, Arhgef10, Arl16, Armc3, Arpc4, Bag3, Bbip1, Bckdk, Blvra, Bnip5, Borcs8, Bphl, Btbd16, Cacna2d2, Cacna2d4, Cand2, Card9, Carmil2, Cat, Cbr1, Cbx3-ps6, Cbx8, Ccdc12, Ccdc125,
Ccdc162, Ccdc66, Ccdc69, Ccdc9b, Cd79b, Cdk10, Cdr2l, Cep131, Cep164, Cep95, Chrm3, Chst14, Coq3, Coro1b, Coro2b, Crcp, Csnk1e, Ctnna1, Cttn, Cyb5d1, Cyp4f16, Cyria, Ddx39a, Decr2, Def6,
Degs1, Dhx16, Dhx8, Dis3l2, Dleu7, Dnajb13, Dock6, Dusp22, Eci2, Efemp2, Elmo3, Emg1, Endou, Entr1, Epb41, Espnl, Ets2, Exoc7, Eya3, Fads6, Fam234b, Fggy, Fhl4, Fkbp11, Flad1,
Flot2, Fubp1, G0s2, Gcdh, Gfpt2, Gm11110, Gm16409, Gm4202, Gm5134, Gm973, Gmpr2, Gosr2, Gpr157, Gpr179, Grifin, Gtf2ird1, Gulo, H1f0, Hcls1, Hdac11, Hlcs, Hmg20a, Hoxb4, Igf2bp2, Il1rl2,
Il31ra, Irf3, Islr, Jrk, Kcnab2, Klc1, Klc3, Ksr2, Lefty1, Lime1, Lrig1, Lrtm2, Lrwd1, Lypd6b, Mansc1, Mapkap1, Mecr, Med16, Med8, Mical3, Mlh1, Mlx, Mmp15, Mpg, Mpzl3,
Mrip-ps, Mrps21, Mthfsd, Mvk, Myef2, Mylpf, Myo15b, Ncf4, Nfam1, Nipsnap2, Nlrp1b, Nlrx1, Ntpcr, Ntrk3, Nyap1, Ormdl2, Osbpl9, Pacs2, Padi4, Parp10, Patj, Pcsk9, Pcyt2, Pdlim1, Pgghg,
Pgm1, Phtf1, Pkp3, Plcb2, Plekhn1, Plod2, Plpp5, Ppip5k1, Ppp1r3b, Ppp4c, Prdm5, Prelid1, Pter, Pycard, Qng1, Rab24, Rac1, Rad9a, Rapgef4, Rcan3, Rgs10, Rnaset2b, Rogdi, Rpl23, Rpl29,
Rpl7l1, Rsrc1, Rtl6, Sardh, Sbf2, Sdf2l1, Selenon, Sestd1, Setd4, Aig1, Siral2, Slc41a3, Smco4, Smg5, Smim24, Snx19, Ssbp4, Taf10, Tango2, Tbc1d10c, Tbc1d16, Tcf20, Tdrkh, Tfcp2, Thnsl2,
Tmc3, Tmem140, Tmem154, Tmlhe, Tomm34, Tpst1, Traf3ip3, Trappc12, Trav14d-2, Trav14n-2, Trgv5, Trir, U2af2, Uba7, Ubash3a, Ube2i, Ucp2, Unc5cl, Upf3a, Usp2, Wdr6, Yif1a, Zfp511, Zfp526, Zfr2
